# K562 ENMD-2076 L-TARTARIC ACID 10UM 24H

Organism: Homo sapiens
Source: Enrichr library Sciplex Drug Perturbation Signatures 2025
Set type: genes differentially expressed after treatment with a drug or compound
Resource: https://jaspar.elixir.no/

Up-regulated or higher (496):
STAM, STAT2, BAZ2B, TNRC6B, DGLUCY, MFSD11, CYBRD1, PDS5A, ANK1, PDSS2, QTMAN, SLC12A6, GLE1, SENP2, KEL, CREBRF, PRKAR1B, PCNX4, NFIA, NKTR, MPG, UBE4B, WDHD1, EXOC6B, XPNPEP3,
TFB1M, NADK, SSH1, TET1, ADNP, MAP2K5, USP34, INVS, STRIP2, ZNF431, NSMCE2, QPRT, SPTA1, MYH10, CDC27, RCOR3, EEIG2, TTC3, MAPK1, EYS, METTL15, CRK, MMAB, ATL2, KLHL18,
HECTD4, ARHGAP24, ESPN, ZBTB35, CLTCL1, SLC11A2, ZNF609, SGMS1, WNK1, NEBL, MLXIP, N4BP2L2, RNASE3, ATF7IP2, ATP6V1C1, EVI5, PPM1H, TFRC, ELL2, CTDSPL2, GCC2, NBEAL1, RERE, KCNH2, RPLP1,
CPEB1, AGAP1, RC3H1, TANGO2, RAD23B, SNRPD3, SARS2, ARHGAP28, CHST11, BRIP1, OGT, CRPPA, PIGU, CCDC32, MFSD8, AGO2, HBG2, SLC25A17, RPS6KC1, MAN1A1, TRPM7, DLG1, BNIP3L, ENOSF1, KSR1,
RIPOR3, CA8, LPCAT3, TESC, MED13L, SESN1, ELOVL6, MKNK1, ABCC4, GNGT1, RPS4X, KIAA0513, STK38, RELN, VPS37A, ASXL2, ATAD2B, FAM117A, TOP6BL, PAN3, HMGCS1, SNX9, KDM6A, HDHD3, TSPAN32,
TUBB6, KIF1B, TMEM245, GATAD1, PPARD, ZFPM1, CNST, MIGA2, SS18L2, NEMF, UBE2K, UPF2, ZNF251, ABHD2, RPS29, SHLD1, VPS13B, FAM193B, SREBF2, COA1, GYPB, DENND4C, ATG10, INTS2, BTF3L4,
WAC, MIER1, CD63, PLCD1, ABHD5, LRBA, RCL1, NSD1, NFAT5, CERT1, KCNT2, ANO10, TDRD3, RPS21, UGCG, HERC4, H2BC15, MITF, GNPDA1, GATAD2B, UBE2B, CHPT1, TMEM164, COL25A1, DHX9,
COMMD10, WDR7, GAPVD1, SLC30A10, S100PBP, CUL4A, KAT2B, ATP11B, H2AC6, MFGE8, ZYG11B, TXK, CDK7, CC2D1A, CNOT4, ACBD3, FAXDC2, CNTNAP2, HBA2, HBZ, GLB1, CR1L, RABGAP1L, KDM2A, ACYP2,
HS2ST1, HBE1, APPBP2, CEP85L, SDCCAG8, LTBP1, VWDE, WDR70, MBD5, PHF3, RAB6A, TNRC6C, PRKAR2B, ATRN, USP32, RCOR1, ZKSCAN1, ZNF33B, SLC22A4, EP400, TENM1, CPQ, ARID4B, KIAA1328, TET3,
DDX6, ZDHHC14, ATP7B, SSBP3, MLLT10, KIAA1586, LGR4, TFR2, MYO18B, GTF3C2, CCND3, GLG1, SLC25A21, RSRP1, JAK2, TRAF3, MAPK8, LMBR1, METTL2A, RANBP10, PI4KA, CFAP70, ESYT2, SNX6, ZNF789,
CTSD, ACSS2, KMT2E, ZER1, SOX6, ADIPOR2, RHOT1, MYO16, GALNT11, EMID1, LPIN1, CORO1C, TMEM63B, BCAS3, MAPRE2, ZNF846, DNAJC1, ABL1, ZNF586, EPB41, PHF21A, MINK1, GABPB2, RHD, SCIN,
GSE1, CD46, PPM1F, BPTF, PRKN, HELZ, DENND1A, FCHO2, CUX1, PCDH9, RBM26, FBXO11, ZZZ3, RNGTT, THEM4, FBXL20, CTBP2, FOXK1, GALNT5, MICALL2, TSLIG1, STAU1, AVL9, DPF3, ACSM3,
NAPEPLD, CREM, KDM7A, PMEPA1, ERC1, ATXN2, APOE, TRIM33, DNAH14, PRKCSH, RYBP, FBH1, CLEC16A, TXNDC16, GAB3, ABO, ST8SIA6, GMPR, SPIDR, NCOA1, FAM20B, ARID1B, WRN, RNF215, MGST3,
PPP1R9B, ILKAP, PCSK9, SLC44A5, GABRG3, ATM, SIL1, GOLIM4, SPECC1, ZNF292, MON2, FHIT, ELF2, ABCC1, FLOT2, PIP4K2A, GDA, ACTR3C, NALF1, PNPLA8, MTHFR, ORAI2, OXCT1, NCOA6, KATNIP,
DNAJC16, BRD10, VPS13D, XRN1, ZDHHC17, CNNM2, TAFA2, FANCL, USO1, HEMGN, TBC1D5, MFSD2B, RAPGEF2, PPP6R2, PCBP2, TRA2A, RBM20, KDM4C, FAM13B, PFKFB4, MARCHF8, ZNF850, DCAF6, RSF1, CAMKMT,
UBR3, ASH2L, IQCB1, ASAP1, NBAS, NFE2, TMEM135, ZBTB20, CD164, SPTB, ADAMTS6, PKN2, BMPR2, RHAG, ZFC3H1, TEX15, KLHL8, HSPG2, TMCO1, RPS2, KAT6B, MARK3, FBXL17, WWP1, SEPTIN6,
MECP2, ZNF611, ANKS3, ACSL4, RREB1, PDE3B, ST7L, SIPA1L3, TRAPPC9, PTH2R, CLSTN1, CYB5R3, KIZ, GRB10, PPP1R21, RTN3, XKR3, DNM1, FOXP1, ABHD3, RNF216, IGSF1, MYO18A, GALNT6, RC3H2,
NIPAL3, H3C4, GLYAT, SUMF1, ZFPM2, USP24, CDH12, CASTOR2, SMC6, BSG, GOLGA2, STRN3, BLVRB, ELP2, PLA2G12A, ST3GAL2, VPS50, CCDC138, GRN, KLHL24, RNF138, ADAM10, PHACTR4, ERMAP, HERC1,
WDFY3, MCPH1, DYNC2I1, RALY, CDC14A, MAP3K2, VSIR, PIK3CA, POFUT4, UBN2, RORA, TMOD1, HIP1, HBG1, SH3BGRL2, MUSK, RPRD1A, TP53BP2, NFATC2IP, MBTD1, AGPAT4, CUL5, CPED1, SAMTOR, GDPD1,
SCARB1, SDHB, ITSN2, DSCAM, CPT1A, CLCN3, NPL, STYXL1, DYM, NSMAF, USP15, WWOX, OGA, NUP43, COP1, KDM2B, SUCO, SIPA1L1, PIP5K1B, LMO2, SLC25A37

Down-regulated or lower (500):
ANGPT1, STRBP, PNPT1, GDI2, OLA1, CHD8, CENPF, GCLM, MKI67, FUCA2, RSL1D1, ZCCHC7, GOLGB1, SRGN, RAD21, CANX, TTC7B, CASS4, EIF4B, RPS23, ATP2A3, RHBDD2, RBL1, LYRM4, CCNY,
MRTO4, HNRNPU, HSPA5, TPI1, SAMSN1, KIF4A, KLHDC10, LYN, EZR, SPTBN1, ALDH1A2, SLC1A5, TSG101, SON, NIBAN1, TTF2, KAZN, PEAK1, PPM1D, DIP2B, CDK13, ANKRD17, SRRM1, NOP58, AOPEP,
CHD7, SLC6A6, SEMA3A, NOL9, SUCLG2, XPO1, ANTXR2, CTSH, SORCS1, CEP350, ZC3H3, BDP1, CHCHD3, TRIM28, SORT1, CALN1, RPL37A, RBM15, HSP90B1, HSPD1, NOL10, MSN, STIP1, LIMS1, NUP155,
ARL15, CCAR1, SNRPD2, NT5C2, SEC11A, CCDC47, ACOD1, WDPCP, POLH, TFCP2, FUS, PRELID2, TIMM23B, SLTM, JMJD1C, TAC4, RHOH, CAPN2, DYNC1H1, WARS1, POLE2, CHD4, DDIT4, PTEN, ADAMTS3,
PKM, ELOF1, GFPT1, F2RL3, TMBIM6, DDX46, ROCK2, CENPP, MED27, TGFBR3, EIF3M, DIAPH3, ZNF496, MAP4, NRDC, GAPDH, CNKSR3, PA2G4, LIN28B, DCHS2, RAB11FIP1, STON2, FKBP5, LOC112694756, TOP2A,
CARD11, CREB5, NDUFS4, CSE1L, ARHGAP21, CEP295, HNRNPF, TMPO, TLK1, FOXK2, TTC17, EIF5B, RPL23, HNRNPA2B1, SBF2, GNB1, TBL1X, CEP170, CEBPZ, HIRA, CEP290, AFG2A, HSP90AA1, PSMB1, RPS15,
UGGT2, POLG2, SCN9A, EEA1, ZNF106, BCL2L1, RAB3GAP2, IGF2BP1, TNPO2, CCDC88A, SUSD6, STXBP5, TRAP1, EIF1, EIF4G1, DDX18, RPL11, SUSD1, SUMO2, RPL7A, NDUFS1, SMYD3, RPL19, ZFAND3, METTL8,
PRRC2A, MVD, SPTLC2, RNF217, CCT3, TULP4, SEPTIN9, SLC38A1, ZNF146, CHD1, SRP54, VAC14, SMC4, FGF13, LDHA, RANBP1, AK1, KIF2A, BRI3BP, TPR, NOLC1, IARS1, MBNL1, MDN1, COMT,
CFH, IQGAP1, EGLN3, PPP4R3A, EPB41L2, CEP192, CDCP1, ASCC3, NR2C2, EIF3H, TPX2, PRPF38B, SMAP1, ERBIN, NLK, KNTC1, CBL, DDX10, LDLR, VIM, YTHDF2, CRADD, CSNK2A2, GART, FLNA,
FAF1, ADAM17, CBFA2T3, TRIM27, GLS2, CMSS1, LARS1, GRAP2, BRD9, RPL12, UQCRH, SORBS1, SMARCC1, SLC39A11, PSMD14, SLC35F2, SLC35D4, SNRNP40, CDK12, UBAC2, RNF213, ZMYND8, LRPPRC, UBE2L3, FANCI,
VCL, CPEB4, ENO1, IBTK, LAPTM4B, SMARCA4, TPM3, CDC45, CD44, KIF13A, GNAQ, SRPK1, NPM1, RSRC1, SPTAN1, NAP1L1, LRP8, XRCC5, CDCA2, SOS2, RPLP0, CTSC, BZW2, PTPN7, PARD3B,
ASPM, VRK1, HEATR1, XPO4, PLCL1, SRRM2, NCAM2, SMCHD1, KMT2C, ZRANB3, KMT2A, NUSAP1, HSPA9, TMEM209, ETF1, ARHGAP6, AFG3L2, KRT18, CCT5, DEK, SUPT3H, RHOBTB3, MKNK2, RPL7L1, IPO7,
BAIAP2L1, DIAPH1, TASOR2, SLC6A8, FNDC3B, DNMT3B, RABEPK, SESN2, TAGLN2, SHLD2, ST6GAL1, PIGL, HSP90AB1, ACVR1, PRKCA, DNAJB14, FDPS, PBRM1, DTL, PUS7, MYO9B, SMARCC2, FBXW7, PRPF40A, KPNB1,
TRIM24, VCP, ARHGEF6, RAB27A, NAA25, ECPAS, QKI, CCT4, PARP1, LRRC8B, AP2B1, CKAP5, DNAJC2, KRT8, TAF3, KCTD20, MPHOSPH10, PTPN1, MYB, NUP205, BCOR, SELENOI, TMEM108, RPSA, ELOVL5,
PDCD11, BACH2, ESRRB, SSBP2, SLC2A3, PRKDC, EIF2A, FBXL13, KDM3B, PRRC2C, PRRC2B, CENPE, EIF2B3, ATP2A2, FTL, TCERG1, CEP83, ZNF804B, TUBA1B, HDLBP, WDR62, USP6NL, NMU, SET, CELF1,
TRIP12, ZC3H12C, ANP32B, RNF157, EPRS1, CFAP161, TIMP1, SLC20A1, ICE1, XRCC2, FARS2, FAT1, VARS1, MYO19, CDC42BPA, CDK6, ASPH, CELF2, ARID1A, PPIP5K2, TBCD, NR2F2, ACTN4, EXO1, TUT7,
PKP4, XPO5, KNL1, EHBP1, MED12, VKORC1L1, LUZP1, CEP85, UBN1, BCR, MAST2, CTNNA1, SOS1, POLR1A, MATR3, HMGA1, SLC19A1, KIF20B, COX8A, PRKCB, EFTUD2, DIS3L2, MGAT5, EIF3I, BAZ1B,
CCT8, ITGA5, CUL3, NR6A1, REPS1, UBE2E1, WT1, MYDGF, ZC3H4, PHTF2, CALR, CMIP, TSC22D2, DDX56, NOP56, HDGF, ADGRB3, ITPR1, EMC3, MKLN1, STAT5A, ARHGAP11A, PDE4DIP, RPL27A, YES1,
FNBP1, MND1, TRAPPC8, MYO1D, POTEF, CDKAL1, EIF4E, PDE11A, VMP1, SF3A3, PUM1, SND1, RANBP2, PGK1, PTK2, ACSL3, MCM10, SRPK2, PTMA, LMNB1, CYB5B, ATP2B1, ARG2, URB1, CEP152,
H3-3B, DHDDS, RRM1, RAPGEF1, YWHAG, ZNF518A, ADAMTS14, MAP3K7, DLK1, UBAC1, MACF1, CAVIN1, SLC31A1, TNIK, PSMB2, WWC2, GLUL, NUFIP2, FLNB, TUBB, HSPA8, POM121C, SMG1, UBE2R2, MAN1A2
